Organism: Mus musculus (genes given as human orthologs)
Source: ChEA3 benchmark signatures
Content: genes that go down after a single transcription factor is knocked out, knocked down or overexpressed (GEO study)

Genes (325):
ABCC1, ABRACL, ACOT7, ACTA1, ACTN1, ACTN4, ADAM9, AHCY, AJUBA, AKAP12, AKR1A1, ALDH1A1, ANKRD1, ANKRD50, ANO1, ANXA3, ANXA5, ARHGEF5, ASNS, ATP5F1B, ATP5F1D, ATP5PB, ATP6V1F, ATP6V1G1, AURKAIP1,
BAIAP2L1, BEX1, BEX3, BHLHE40, BST1, C1QBP, CACYBP, CALD1, CAPG, CAPN2, CAV1, CCDC80, CCN1, CCN2, CCND2, CCNG1, CCT2, CCT5, CCT6A, CCT7, CD151, CD200, CD24, CD81, CDH1,
CDH11, CDH2, CDKN2B, CFL2, CHCHD10, CHST11, CKB, CLDN4, CLDN7, CLEC7A, CLIC4, CLU, CNBP, CNIH1, CNN1, CNN2, CNN3, COL8A1, COQ10B, CPE, CREG1, CRYAB, CSF1, CSRP1, CSRP2,
CTBP2, CTHRC1, CTNNA1, CTNNB1, CTPS1, CTSE, CTTN, CYB5R3, CYC1, CYSTM1, DDB1, DDX39A, DHX15, DNAJC10, DSTN, DUSP1, DUSP4, DUSP5, DYNLL2, DYNLT3, EDN1, EEF1B2, EEF1G, EFEMP1, EIF1,
EIF3F, EIF3G, EIF3I, EIF4A2, EIF5, ELOB, EPHA2, EZR, F3, FASN, FAT1, FKBP1A, FLNA, FSCN1, FSTL3, FYRD1, GARS1, GCSH, GDI2, GJA1, GLIPR1, GLRX5, GOLGA7, GPRC5A, GPX1,
GPX8, GSK3A, GSTO1, GSTP1, H2BC4, HACD1, HAS2, HBEGF, HINT1, HMGN1, HMOX1, HNRNPA2B1, HSP90AB1, HSPA8, HSPB1, HSPD1, ICAM1, IER3, IFI27, IL11, ILK, ITGA6, ITGAX, ITPRIPL2, KRT18,
KRT19, KRT7, KRT8, LAD1, LAPTM4B, LASP1, LCN2, LHFPL6, LIPA, LPL, LRRC59, MAGED1, MAGOH, MAL2, MANF, MCAM, MCFD2, MMD, MORF4L2, MRPL20, MSLN, MSN, MTAP, MXRA8, MYADM,
MYBBP1A, MYL6, MYL7, MYL9, MYO1C, NACA, NARS1, NDUFA2, NDUFA7, NDUFB6, NEDD8, NFE2L2, NHP2, NIBAN2, NME1, NOCT, NOP10, NPM1, NPTN, NSUN2, NUCLEOLIN, OAZ1, ODC1, OLR1, PABPC4,
PACSIN2, PALM2AKAP2, PCBP1, PCYOX1, PDCL3, PDGFB, PDPN, PEBP1, PGD, PGRMC1, PHGDH, PHLDA3, PHLDB2, PLAUR, PLS3, PMAIP1, PMEPA1, POLR2M, POMP, PPA1, PRDX1, PRMT1, PRNP, PROCR, PRSS23,
PSAT1, PSCA, PSMB4, PSMC4, PSMD6, PSMD8, PTGES3, PTGIS, PTGR1, PTGS2, RAN, RBBP7, RDH10, REXO2, RHEB, RHOC, RNF128, RPA1, RPL13A, RPL22L1, RPL27, RPL36, RPL36AL, RPLP0, RPS13,
RPS19, S100A10, S100A4, S100A6, SAT1, SCARB2, SCGB1A1, SDC1, SERPINE1, SET, SFN, SLC25A4, SLC39A7, SLC3A2, SLPI, SNRPD2, SNRPE, SNRPG, SNX17, SPCS3, SPINT2, SPRR1A, SQSTM1, SRM, SRP14,
SRSF1, SRSF9, SSR3, STARD10, STBD1, SUMO1, SURF4, TALDO1, TAX1BP3, TBCA, TCEAL8, TCEAL9, TGM2, THBD, TIMM17A, TIMP2, TIMP3, TINAGL1, TJP1, TM4SF1, TMBIM1, TMEM126A, TMEM70, TNFRSF12A, TOMM20,
TOMM5, TOMM6, TPM1, TPM2, TRIM16, TSLIG3A, TUBA4A, TUBB2B, TUFT1, TXNRD1, UBE2E1, UGDH, UPK1B, UPK3B, UQCRC1, UQCRC2, USP39, VAMP8, VCL, VCP, WWTR1, YBX3, YWHAE, YWHAG, ZYX

Experiment: NFE2L2 DEFICIENCY MOUSE GSE7810 CREEDSID GENE 1048 DOWN
